Discrimination Dormant G0 Dormancy GSE138884 1
Mus musculus, Enrichr library RNAseq Automatic GEO Signatures Mouse

Study: GSE138884
Set type: genes differentially expressed between conditions of a GEO RNA-seq study

Up-regulated or higher (250):
AA986860, Abat, Abcb1a, Abcg3, Acbd4, Acr, Adamtsl5, Adgrg2, Aebp1, Agpat4, Ahnak, Ak1, Amigo2, Amotl2, Ampd3, Ankrd33b, Apba1, App, Arhgap28, Arhgap8, Arhgef12, Arhgef26, Arrdc4, Asxl3, B3gnt8,
Batf2, Bmp8a, Boc, Ca11, Cacnb2, Carmil3, Cavin2, Ccdc136, Cd38, Cdc42bpb, Cdr2l, Celf5, Chd7, Chil5, Chrna7, Chst2, Cldn12, Clec1a, Clec1b, Clec9a, Clip3, Clstn1, Clu, Cplx2, Cpt1c,
Cracd, Cracr2b, Ctnnal1, Cxcl16, Cyp26b1, D630039A03Rik, Dennd2d, Dlg2, Dnm3, Dsg2, Ecscr, Eda2r, Efnb2, Ehd3, Elapor2, Epas1, Epb41, Epb41l4b, Ephx1, Erp27, Evc2, Eya4, Ezh1, Fads3, Fam219a,
Farp1, Fgd5, Fgfr3, Fhl1, Fzd1, Gadd45g, Gbp9, Gkn3, Glis3, Gm15666, Gm16485, Gm6345, Gm6644, Gpr63, Grb10, Gucy1a1, Hopx, Hoxa5, Ifitm3, Igf1, Igf2, Igf2bp2, Igf2r, Il15ra, Ildr1,
Inhba, Itgb3, Itsn1, Jam3, Kalrn, Kank1, Kazald1, Kcnb1, Kcnk3, Kdr, Kif1b, Klf2, Klhl13, Klrb1c, Ksr2, Lama4, Lancl3, Ldhal6b, Lhcgr, Lsr, Mab21l1, Magi1, Magi2, Map1b, Mccc1,
Mecom, Med12l, Mettl24, Mmp16, Mroh7, Mtss2, Mylk, Myo6, Myom1, Nbea, Ncam2, Ndrg4, Neil2, Neo1, Nomo1, Noxa1, Nrbp2, Ntn4, Obscn, Obsl1, Ocln, Or51b6, Otub2, Pak6, Pclo,
Pde1b, Pde9a, Pdgfb, Pdgfc, Pdzd2, Pgr, Pkhd1l1, Plcb1, Plcl1, Plekhg1, Plekhg6, Plxdc2, Plxna1, Plxna4, Plxnc1, Podxl, Ppp1r16b, Prdm16, Prex2, Prickle1, Prkcb, Pros1, Ptges, Ptk2, Ptk2b,
Ptpn14, Pygm, Rai2, Rarb, Rasip1, Rbfox2, Rbms2, Rcan3, Rhoj, Rin2, Ripor3, Robo1, Rorc, Runx1t1, Rwdd3, Ryk, S100a4, Sack1g, Sat1, Sbf2, Sdc2, Sdc4, Selenom, Sema6a, Sfrp1,
Shisa9, Shroom3, Slamf1, Slc15a3, Slc16a2, Slc16a5, Slc17a8, Gda, Smagp, Smtnl1, Sntg2, Snx32, Socs2, Sorbs2, Xdh, Spaca6, Spats2l, St3gal1, Stard9, Stx1a, Sult1a1, Syngr1, Syt14, Tacr1, Tbxas1,
Tgfa, Tgfb1i1, Tgm2, Thrb, Thsd4, Tinagl1, Tmem120b, Tmem163, Tmem38a, Tmem40, Tmem63b, Tmtc2, Tnfrsf1b, Tnfrsf25, Tnip3, Tns2, Trpc6, Unc13b, Vwf, Wtip, Zbtb46, Zcchc14, Zfp334, Zfr2, Zfyve9

Down-regulated or lower (250):
Plek, Hells, B3gnt5, Cables1, Cd69, RP23-220F20.2, Clnk, Sgk1, Gas2, Gadd45a, Arhgap30, Mgat5, Btg2, Tacstd2, Fmnl3, Pcf11, Topbp1, Trim35, Nkg7, Mrps30, Antxr2, Vmp1, Spsb4, Gm2531, Ugt1a6b,
Arid5a, Il1r1, Spry2, Pitpnc1, Zfp36l1, H2az1, Plac8, Iqgap1, Serpinb1a, Mtfr2, Nr4a3, Nmral1, Tm6sf1, H2-Ob, Radx, Tuba1a, Pik3cg, Ggta1, Ccl3, Riok1, Kif17, Rab5a, Cbx3, Rnf103, Bcl2l11,
Slc22a3, Aasdhppt, Fdx1, Ffar2, RP24-243J4.5, Pcp4l1, Clec4e, Cpa3, Helb, Smim3, Zfp800, Gm20716, Rpl35a, Gm10123, Rel, Nr4a2, Oser1, Fbxo33, Cnnm2, Omd, Rgs2, Cd72, Hapstr1, Runx3, Tespa1,
Nlrp6, Zfp821, Exo1, Nol7, Icosl, Pop4, H3c1, Ddx21, Dnaaf2, Vldlr, Mei4, Itgb6, Gm8783, Stk17b, BC052040, Fkbp7, Lig1, Tnfaip3, Cbfb, Dusp6, Dock10, Jun, Ctla2a, Adrb2, Pan3,
Edil3, Cd53, Pald1, Nsl1, Yy2, Cd244a, Tnf, Armcx4, Snx30, Gins1, Pard6g, Bex6, Arl4c, Pcnt, Rbm15, Nlrc3, Arrdc3, Ifi27, Pi4k2b, Dock8, Tmem215, Rab31, Zgrf1, Zfat, Xlr4b,
Xylt1, Klf11, Id3, Srsf3, Ing3, Ipcef1, Polr2k, Ccl4, BC049715, Utp18, Gpr65, 1700020L13Rik, Nup153, Cdk6, Sema3d, Vim, Rell1, Taf1d, Gm12397, Ctnnbl1, Ankra2, Zbed4, Cdkn1b, Zfp367, Lat2,
Ca12, Gm10171, Cyp11a1, F3, Arhgef39, Pdgfrb, Pvr, Dapp1, Nasp, Ier3, Tgif1, Arhgap32, Utp14b, Srgap1, Sstr2, Arap2, Bclaf3, Tes, Cd34, Pcdhb16, Zfand2a, Fbxo30, Otulin, Slco3a1, Kctd12,
Rnf4, Itga2, Satb1, Ikzf2, Nudt2, Pnrc1, Polr2d, H3c6, Dnajc6, Dtl, Pno1, Rad51b, Fabp5, Wac, 4921524J17Rik, Osm, Cgas, P2ry10, Tbc1d31, Spns3, Slbp, Zfand4, Shmt1, Gm12183, Mdga1,
Rbmx2, Mcm4, Trim16, Gmfg, Il17ra, Pag1, Mcm7, Thy1, Osbpl8, Emb, Zbtb21, Pde4b, Mafk, Ndrg1, Rnf149, Bcl6, Cd44, Rbm39, Paqr8, Apobr, Cpsf6, Cep85, Gm15801, Taf15, Pitx2,
Mcm6, Cped1, Map7d2, Gm2810, Srgn, Gm15921, Cntrl, Dnah8, Phf7, Flt3, Slc25a25, Slc9a5, Zbed3, Gm13570, Synpo2, Jmjd1c, Tpm3, Hspa14, Hmgn5, Kcna3, Fosl2, Hspa4, Rp2, Rgs1, H3f3a
